Organism: Homo sapiens
Source: CM4AI KOLF21J CRISPRi Gene Perturbation Atlas, Harmonizome

Up-regulated genes (262):
ABCG4 ACOT12 AGXT2 AKAP6 AKR7L ALAS2 ALDH3B1 ANKK1 ANKS3 ANXA6 APLNR ARL4D ARMCX5 ASIC4 ATP1B2 ATP6V0D2 ATP6V1G2 AURKA B3GNT8 BIRC3 BMP8B BRICD5 C1QL3 C1QTNF8 C2orf92
C8orf89 CACNA1S CAPN14 CASP4 CCDC195 CCDC51 CCDC83 CD226 CEACAM8 CEP295NL CEP76 CFAP184 CFP CHI3L2 CHRND CHST5 CIMIP7 CITED1 CLCA2 CLCN6 CLRN2 CNR2 COMP CPB2 CPO
CRYGD CSNK1A1 CSPG4 CSRP3 CYP2C19 CYP4A22 DCN DDX4 DEFB131B DERPC DLX3 DMC1 DRD2 EEF1E1 EFCC1 EIF4E1B ELAVL4 EPHB3 EPS8 ERGIC1 EVPL EXO1 FAM163A FAM187B FAM81B
FARS2 FBLN5 FGF16 FKBPL FNDC3A FOXN4 G6PC2 GABRA4 GALC GBX2 GCNT3 GLG1 GLT6D1 GMNC GNGT2 GPR150 GPR151 GPR4 GREM1 GRIN3B GRM6 GTSF1 GZMM HAUS2 HBG1
HGFAC HLA-DPA1 HORMAD1 HTR3E HTR6 HUS1B IL18BP IL27RA IL5RA IL9R INO80D ISL1 ITFG2 ITGB2 JSRP1 KCTD16 KL LAIR1 LBHD1 LCN12 LGALS9 LRRC63 LYVE1 MAGEC3 MAP3K3
MAP3K7CL MARCOL MB MEIG1 MGAT3 MOBP MPIG6B MRC1 MRPL53 MS4A6E MSC MTNR1B MTUS2 MYH7B MYO16 MYOC NCMAP NIPAL4 NLRP14 NLRP7 NOTCH2NLR NOX3 NPIPA3 NSUN2 NUP160
NYX OC90 OR10A3 OR14A2 OR2A1 OR2A25 OR6X1 OTUD6A OVGP1 P2RX2 P2RY6 PATE1 PATE4 PAX3 PCDHB1 PCDHGA5 PDILT PEAK3 PFKFB1 PHLDA2 PIWIL1 PLAC8L1 PLCL1 PLEKHN1 PNLIPRP2
POSTN POTEF POU3F2 PPFIBP2 PPP1R3G PREPL PSD2 PSMA8 PSORS1C1 PTCD1 PTGDR QNG1 RAB11FIP5 RAB1B RASA4B RBBP6 RBM10 RBMXL3 RBP4 RFC5 RFPL2 RFWD3 RGS4 RHOXF2 S100A14
SAMD15 SCAMP5 SCGN SCN10A SCRT2 SDSL SELPLG SHISA7 SHISA8 SLC22A13 SLC39A5 SLC6A13 SLC6A4 SMAD3 SMTNL2 SOSTDC1 SPATA22 SPMAP2L SRC STAB2 STRC SUSD2 SYN1 SYT15B TAS2R19
TBPL1 TCFL5 TEX101 TEX26 TEX29 TEX48 TIMCC TM4SF20 TMCO5A TMEM143 TMEM150A TMEM204 TMEM235 TNFRSF14 TNFSF10 TNS4 TRAT1 TRPC7 TRPM1 TTLL13 TUBA3E UBFD1 UFC1 UNC80 UTS2R
VCX VSIG10L2 VWC2L WDR64 WDR87 XCR1 ZC3H11B ZC3H12D ZMYND10 ZNF304 ZNF565 ZNF843

Silenced gene: DHRS4L2
